Esmolol (hydrochloride)_SW480
Homo sapiens, Harmonizome dataset Tahoe Therapeutics Tahoe 100M Perturbation Atlas

Esmolol (hydrochloride) perturbation in SW480 cell line (Tahoe Therapeutics)

Set type: drug perturbation
Association: gene-drug perturbation associations by differential expression of gene following drug perturbation
Measurement: gene expression by RNA-seq

Increased expression (100):
- NKD1 (NKD inhibitor of Wnt signaling pathway 1)
- MAML2 (mastermind like transcriptional coactivator 2)
- NAV2 (neuron navigator 2)
- SLC2A1 (solute carrier family 2 member 1)
- TNS3 (tensin 3)
- RUNX1 (RUNX family transcription factor 1)
- GAPDH (glyceraldehyde-3-phosphate dehydrogenase)
- PPFIBP1 (PPFIB scaffold protein 1)
- PDE4D (phosphodiesterase 4D)
- ACTN4 (actinin alpha 4)
- CDH13 (cadherin 13)
- NFAT5 (nuclear factor of activated T cells 5)
- SPATA13 (spermatogenesis associated 13)
- ENO1 (enolase 1)
- ROBO2 (roundabout guidance receptor 2)
- SYT1 (synaptotagmin 1)
- HSP90AA1 (heat shock protein 90 alpha family class A member 1)
- ACTG1 (actin gamma 1)
- LOC102724023 (glutamine amidotransferase class 1 domain containing 3B)
- WWOX (WW domain containing oxidoreductase)
- SNTB1 (syntrophin beta 1)
- IMMP2L (inner mitochondrial membrane peptidase subunit 2)
- KRT18 (keratin 18)
- BCL2L1 (BCL2 like 1)
- MYCBP2 (MYC binding protein 2)
- RAD51B (RAD51 paralog B)
- PABPC1 (poly(A) binding protein cytoplasmic 1)
- PTPN14 (protein tyrosine phosphatase non-receptor type 14)
- EGR1 (early growth response 1)
- RPS6 (ribosomal protein S6)
- MYH9 (myosin heavy chain 9)
- VCL (vinculin)
- HDAC4 (histone deacetylase 4)
- DST (dystonin)
- ITPR2 (inositol 1,4,5-trisphosphate receptor type 2)
- POLR2A (RNA polymerase II subunit A)
- FYN (FYN proto-oncogene, Src family tyrosine kinase)
- SLC1A5 (solute carrier family 1 member 5)
- EZR (ezrin)
- ATXN1 (ataxin 1)
- PGK1 (phosphoglycerate kinase 1)
- MSI2 (musashi RNA binding protein 2)
- CDK6 (cyclin dependent kinase 6)
- ROBO1 (roundabout guidance receptor 1)
- ACTN1 (actinin alpha 1)
- KRT8 (keratin 8)
- AOPEP (aminopeptidase O (putative))
- CEMIP (cell migration inducing hyaluronidase 1)
- MTCL1 (microtubule crosslinking factor 1)
- SEMA3A (semaphorin 3A)
- SEPTIN9 (septin 9)
- ETNK1 (ethanolamine kinase 1)
- DSPP (dentin sialophosphoprotein)
- YAP1 (Yes1 associated transcriptional regulator)
- CTDSPL (CTD small phosphatase like)
- HNRNPA2B1 (heterogeneous nuclear ribonucleoprotein A2/B1)
- POTEF (POTE ankyrin domain family member F)
- OXR1 (oxidation resistance 1)
- SKAP1 (src kinase associated phosphoprotein 1)
- CTNNB1 (catenin beta 1)
- MGAT5 (alpha-1,6-mannosylglycoprotein 6-beta-N-acetylglucosaminyltransferase)
- LDHA (lactate dehydrogenase A)
- CEMIP2 (cell migration inducing hyaluronidase 2)
- YWHAE (tyrosine 3-monooxygenase/tryptophan 5-monooxygenase activation protein epsilon)
- NEBL (nebulette)
- SMYD3 (SET and MYND domain containing 3)
- ANKRD17 (ankyrin repeat domain 17)
- PROX1 (prospero homeobox 1)
- PRAG1 (PEAK1 related, kinase-activating pseudokinase 1)
- RERE (arginine-glutamic acid dipeptide repeats)
- PTPRN2 (protein tyrosine phosphatase receptor type N2)
- NCEH1 (neutral cholesterol ester hydrolase 1)
- EEF2 (eukaryotic translation elongation factor 2)
- ANXA2 (annexin A2)
- HSPD1 (heat shock protein family D (Hsp60) member 1)
- VMP1 (vacuole membrane protein 1)
- EXOC4 (exocyst complex component 4)
- CD46 (CD46 molecule)
- HNRNPA1 (heterogeneous nuclear ribonucleoprotein A1)
- ZNRF3 (zinc and ring finger 3)
- GMDS (GDP-mannose 4,6-dehydratase)
- APP (amyloid beta precursor protein)
- ADGRL2 (adhesion G protein-coupled receptor L2)
- ARGLU1 (arginine and glutamate rich 1)
- LPP (LIM domain containing preferred translocation partner in lipoma)
- DCBLD2 (discoidin, CUB and LCCL domain containing 2)
- KIZ (kizuna centrosomal protein)
- CDKAL1 (CDKAL1 threonylcarbamoyladenosine tRNA methylthiotransferase)
- SRRM2 (serine/arginine repetitive matrix 2)
- PCBP2 (poly(rC) binding protein 2)
- SLC38A2 (solute carrier family 38 member 2)
- MACF1 (microtubule actin crosslinking factor 1)
- H1-0 (H1.0 linker histone)
- IGF1R (insulin like growth factor 1 receptor)
- HUWE1 (HECT, UBA and WWE domain containing E3 ubiquitin protein ligase 1)
- ADNP (activity dependent neuroprotector homeobox)
- APBB2 (amyloid beta precursor protein binding family B member 2)
- BPTF (bromodomain PHD finger transcription factor)
- SMURF2 (SMAD specific E3 ubiquitin protein ligase 2)
- TMEM163 (transmembrane protein 163)

Decreased expression (100):
SLC2A3, AKAP12, NDRG1, ESYT2, HSPA5, KDM3A, RPS24, GOLGA4, SLC5A3, ERO1A, HSPH1, RIOK3, MORF4L2, COPB2, ITGA2, ARRDC3, PNRC1, EMP1, INSIG2, SPAG9, GOLT1B, ABHD3, RNMT, NPM1, NAMPT,
EIF1, AHNAK, RPL31, RPL38, CALM2, H1-4, OGA, ANO1, PJA2, RNF168, SLC9D1, SERINC3, FTL, RECQL, TBC1D4, MAP3K2, EIF4A2, TNFRSF10D, GPRC5A, FYTTD1, GULP1, DDX3X, ANLN, MARK3, DDIT4,
SLC25A36, IGF2, GMCL1, RAB5A, ERRFI1, FNBP1, TAC4, SUCO, COG5, MXI1, SLC31A1, SERINC1, RYBP, UPP1, GAN, ZNF706, PLAUR, GTF2B, RPL6, TXNRD1, KLF5, RPL14, SELENOK, CD44, TMSB10,
PARK7, ZNF654, UBXN7, CACNB4, RPL41, P4HA1, SAMD8, GABARAPL2, TAF15, AP3S1, SPDYA, SPTY2D1, DNAJC3, ACBD3, OPTN, FAM199X, POFUT4, HMGCS1, GOLPH3L, ATP1B3, DNAJA1, ARHGEF4, BNIP3L, WASF2, ZNF92
